LJP005 HS578T 24H-SB590885-3.33
Homo sapiens, Enrichr library LINCS L1000 Chem Pert

Set type: genes differentially expressed after treatment with a drug or compound
Resource: https://clue.io/

Up-regulated or higher (57):
- SFRP1 (secreted frizzled related protein 1)
- DUSP6 (dual specificity phosphatase 6)
- PRKCA (protein kinase C alpha)
- TUBB2A (tubulin beta 2A class IIa)
- ID1 (inhibitor of DNA binding 1)
- PLAUR (plasminogen activator, urokinase receptor)
- CCNF (cyclin F)
- TGFA (transforming growth factor alpha)
- CHN1 (chimerin 1)
- CCNE2 (cyclin E2)
- SOX9 (SRY-box transcription factor 9)
- RUBCNL (rubicon like autophagy enhancer)
- SATB2 (SATB homeobox 2)
- GPM6B (glycoprotein M6B)
- MAP4K4 (mitogen-activated protein kinase kinase kinase kinase 4)
- RFC5 (replication factor C subunit 5)
- CCK (cholecystokinin)
- TLR4 (toll like receptor 4)
- ITGA6 (integrin subunit alpha 6)
- PLAU (plasminogen activator, urokinase)
- STX1A (syntaxin 1A)
- CCND1 (cyclin D1)
- NID1 (nidogen 1)
- TSPAN5 (tetraspanin 5)
- NT5E (5'-nucleotidase ecto)
- FOSL1 (FOS like 1, AP-1 transcription factor subunit)
- EIF5A (eukaryotic translation initiation factor 5A)
- NPTX2 (neuronal pentraxin 2)
- PRKAR2B (protein kinase cAMP-dependent type II regulatory subunit beta)
- CSGALNACT1 (chondroitin sulfate N-acetylgalactosaminyltransferase 1)
- HOMER2 (homer scaffold protein 2)
- JUN (Jun proto-oncogene, AP-1 transcription factor subunit)
- TGFBR2 (transforming growth factor beta receptor 2)
- TF (transferrin)
- HMGA1 (high mobility group AT-hook 1)
- CXCL8 (C-X-C motif chemokine ligand 8)
- UAP1 (UDP-N-acetylglucosamine pyrophosphorylase 1)
- COL6A1 (collagen type VI alpha 1 chain)
- KCNN4 (potassium calcium-activated channel subfamily N member 4)
- DCBLD2 (discoidin, CUB and LCCL domain containing 2)
- PPIF (peptidylprolyl isomerase F)
- PEG3 (paternally expressed 3)
- HSPH1 (heat shock protein family H (Hsp110) member 1)
- CDKN1A (cyclin dependent kinase inhibitor 1A)
- PNP (purine nucleoside phosphorylase)
- RGS2 (regulator of G protein signaling 2)
- TNFRSF21 (TNF receptor superfamily member 21)
- EPHA2 (EPH receptor A2)
- SLC37A4 (solute carrier family 37 member 4)
- ETV1 (ETS variant transcription factor 1)
- PLAT (plasminogen activator, tissue type)
- H2AX (H2A.X variant histone)
- CAB39 (calcium binding protein 39)
- NR2F2 (nuclear receptor subfamily 2 group F member 2)
- SLC20A1 (solute carrier family 20 member 1)
- DLX2 (distal-less homeobox 2)
- XIST (X inactive specific transcript)

Down-regulated or lower (77):
CRYAB, ACTC1, CD58, PTGIS, C14orf132, IFI27, PTN, CNN1, GBP1, TAGLN, ACTG2, MITF, HILPDA, ADRB2, MN1, ADAMTS1, MAP7, MAGEA3, CCL4, ABHD4, PSMB9, IGKC, GSTM3, HSPB8, HEG1,
PPP1R3C, ITM2A, CCL2, FBLN1, ASNS, ADIRF, CSRP2, RGS5, LOX, AQP1, ADA, MBNL2, KRT7, SGCE, TPD52L1, IGL, CRABP2, DDIT4, DMD, GZMB, IGKV1-5, PEG10, IGHM, RASGRP1, DERA,
NEAT1, CLIC3, STAT1, MEIS1, ENPP2, HMOX1, LMOD1, ELN, TPM2, HOPX, SPON2, NREP, BAMBI, CLU, SOX4, TSC22D3, ACKR3, SELENOP, CEBPD, FST, ATP1B1, CD24, MAB21L1, JCHAIN, SPP1,
SSPN, NUPR1
